# RALDH2_KO_GSE43578_6_mouse_head (rostral or posterior)

Organism: Mus musculus (genes given as human orthologs)
Source: Harmonizome dataset GEO Signatures of Differentially Expressed Genes for Gene Perturbations
Set type: gene perturbation
Association: gene-gene associations by differential expression of gene A following perturbation of gene B
Measurement: gene expression by microarray

Increased expression (253):
A2M, ABCB10, ABCG1, ADD2, ADGRL4, ADM, ADRA2B, ADRB2, AKR1E2, ALAS2, ALDH1A2, ANK1, ANKRD12, ANKRD37, ANXA2, APOBEC4, ARHGAP22, ARHGAP32, ATP1B2, AURKB, BHLHE40, BLVRB, BNIP3, CA12, CAPZB,
CAV1, CCDC171, CCL3L3, CCNG2, CD40LG, CD59, CDC42EP3, CEACAM20, CHAC1, CHP2, CIART, CITED4, CLK4, CNBD2, COBL, COL13A1, COPZ2, COX4I2, COX6B2, COXFA4L2, CPB1, CPEB4, CPOX, CRYM, CSF2,
CSF2RB, CSTB, CTSO, CWC22, CYP11A1, DDIT4, DDX3Y, DDX6, DGKA, EBI3, EGLN3, EGR2, ELL2, ENO2, EPB42, EPOR, ERMAP, ERO1A, ESD, FAM120A, FAM78A, FBXL20, FGGY, FHL3, FKBP5,
FLRT3, FNDC4, FOXH1, FOXO3, FOXRED2, FUBP3, FZD5, GADD45G, GALNTL6, GATA1, GDPD3, GGN, GMFG, GMPR, GNAL, GPR161, GRAMD1A, GTF2H3, GUCY2D, GZMH, HEBP1, HEMGN, HIF3A, HNRNPD, HORMAD1,
HSD3B1, HTR1D, HTRA1, IL2RB, INO80B, ISYNA1, KBTBD11, KCNE3, KCNJ2, KCNN4, KDM5D, KDM7A, KEL, KLF1, LAMA4, LGI1, LHX9, LIN37, MAP4, MAP9, MCL1, MCOLN2, MDFIC, MFSD2B, MGMT,
MGST3, MINK1, MMP1, MRAP, MRPS7, MTMR6, NCF4, NCK1, NDRG1, NDRG2, NIPSNAP3A, NOP10, NXF1, NXPE2, OGFOD2, OR10H1, OR4C11, OR52B4, OR52L1, OTX2, PADI2, PAK1IP1, PDZK1, PF4, PFKFB3,
PFKP, PGM1, PICALM, PIK3IP1, PKHD1L1, PKIB, PKLR, PLAC1, PNMA1, PPOX, PPP1R14A, PPP1R26, PPP1R3C, PRELID2, PRSS35, RAD9B, RAE1, RANBP3, RBM39, RECQL, RERE, RGS5, RHAG, RIDA, RNF187,
RNF213, RNF8, RORA, RPTN, RSPO2, SCRT2, SERPINB9, SFTPA1, SFXN5, SH3BP1, SHROOM4, SIGLECL1, SLC16A6, SLC17A8, SLC24A4, SLC25A37, SLC26A1, SLC30A10, SLC37A4, SLC38A5, SLC38A7, SLC4A1, SLC6A15, SLC6A9, SLC9A6,
SNCA, SOCS1, SOX18, SPARCL1, SPNS2, SPOCK2, SPTA1, SPTB, STAG3, STC1, STC2, STEAP2, SYNGR1, TAC3, TBX4, TCERG1, TFAP2B, TFCP2, TGM2, TLCD4, TMEM120A, TMEM184A, TMEM45A, TNFRSF14, TPP2,
TREML2, TRIM10, TRIM36, TRPC1, TRPV2, TSPAN32, TSPAN33, TWIST2, UBE2A, UBE2D2, UBP1, USHBP1, USP32, VLDLR, VPREB3, WAS, WDR37, WIF1, WNT2B, WNT8A, XDH, ZC3HAV1, ZFPM1, ZNF2, ZNF354C,
ZNF496, ZNF593, ZPBP

Decreased expression (218):
ACSM3, ACTL6B, ADAMTS14, AK7, AMIGO3, ANAPC7, ANPEP, ANXA4, APBA2, ARCN1, ARG1, ARHGEF26, ASB11, ATP1B1, BEND4, BPIFB2, CABS1, CACNB1, CAPN8, CCL19, CCSAP, CD9, CDCA5, CDH1, CDYL2,
CENPF, CERS5, CHCHD4, CHRNA3, CHRNA4, CLCA4, CLSTN2, CPN1, CRABP2, CRACR2B, CRMP1, CSN3, CSRNP1, CST3, CTSV, CUL4A, CXADR, DACT1, DAP, DAPL1, DBX1, DCUN1D5, DENND10, DENND11, DHCR24,
DMRT2, DRAXIN, DTX4, DUSP11, EDIL3, EIF2B5, ELAVL3, ETNK1, EXOSC9, FAM110B, FBXL12, FBXO16, FBXW8, FGF18, FGFBP3, FMR1, FOXC2, FOXF1, FZD6, GARIN3, GATA6, GBP4, GCM1, GCNT1, GJA5,
GLO1, GLT1D1, GNRH1, GPX2, GPX5, H1-3, H2AC15, H2BC4, HCN1, HDHD3, HK3, HOXA1, HOXA6, HOXB1, HRH4, HSD11B2, IDI1, JAKMIP2, KLC1, KLHDC8A, KLK10, LAMP1, LANCL3, LGR5, LHX1,
LRRC32, LRRC4, LRRN4, LYRM7, MAB21L3, MAPK10, MAST1, MCTP1, MEGF9, MEOX1, MEOX2, METTL13, MINAR2, MKNK2, MPEG1, MPHOSPH6, MRPL11, MRPL41, MTFMT, MTUS2, MYF5, MYH4, MYLK3, NASP, NETO2,
NEUROD4, NHP2, NKX2-8, NKX3-1, NPL, NRCAM, NTF4, NUDT8, OLIG2, OR6C68, OR6C70, OSR1, PARD6A, PAX6, PCGF1, PDCD10, PDX1, PEX11B, PHOX2B, PIK3C2A, PINX1, PIWIL2, PMFBP1, PNLDC1, POU3F2,
POU3F4, PRDM13, PRRT3, PTPRZ1, PUS7L, RAPGEF6, RARB, RASGRF1, RASL10B, RBAK, RBM14, RGS4, RIN1, RNF216, ROCK1, SCG3, SCUBE2, SEC14L2, SEZ6, SHISA3, SHISAL2B, SIM1, SIX6, SLAIN1, SLC16A12,
SLC39A1, SLC39A4, SLC4A2, SLITRK6, SNCG, SORT1, SS18L2, STK31, STK38L, STYK1, SYT11, TAF9B, TBC1D9B, TCF15, TET1, TFCP2L1, TM4SF4, TMEM145, TMEM235, TMEM236, TNRC18, TP53I11, TPD52L1, TSHZ1, TTPA,
TUBB4A, UBQLN3, UBXN2A, UFL1, UNC5A, VIPR1, VSNL1, VWA1, YIPF1, YME1L1, ZBTB1, ZBTB21, ZNF462, ZNF512B, ZNF629, ZSCAN20, ZSCAN22, ZSWIM6

Study: GSE43578
Link: http://www.ncbi.nlm.nih.gov/geo/query/acc.cgi?acc=GSE43578
